Gene list: AE-43-UJ94_10uM
Species: Homo sapiens
Database: Harmonizome dataset NIBR DRUG-seq U2OS MoA Box Gene Expression Profiles
Description: Dose=10uM (Novartis)
Set type: drug perturbation
Association: gene-drug perturbation associations by differential expression of gene following drug perturbation
Measurement: gene expression by RNA-seq

Increased expression (16):
- APRT (adenine phosphoribosyltransferase)
- RPS2 (ribosomal protein S2)
- TIMM8B (translocase of inner mitochondrial membrane 8 homolog B)
- RPS11 (ribosomal protein S11)
- CSNK2B (casein kinase 2 beta)
- PPDPF (pancreatic progenitor cell differentiation and proliferation factor)
- RPS18 (ribosomal protein S18)
- VAPA (VAMP associated protein A)
- LAMTOR5 (late endosomal/lysosomal adaptor, MAPK and MTOR activator 5)
- RPS28 (ribosomal protein S28)
- MZT2A (mitotic spindle organizing protein 2A)
- TRMT112 (tRNA methyltransferase activator subunit 11-2)
- LGALS1 (galectin 1)
- OAZ1 (ornithine decarboxylase antizyme 1)
- CDC20 (cell division cycle 20)
- MYL9 (myosin light chain 9)

Decreased expression (9):
ZNF395, TRIM21, GSTK1, PITHD1, TRADD, ZNF326, VPS13D, PPARA, RALGAPB
